Organism: Homo sapiens
Source: Enrichr library LINCS L1000 Chem Pert
Set type: genes differentially expressed after treatment with a drug or compound
Resource: https://clue.io/

Up-regulated or higher (76):
- ABCC3 (ATP binding cassette subfamily C member 3)
- AKR1B10 (aldo-keto reductase family 1 member B10)
- AKR1C1 (aldo-keto reductase family 1 member C1)
- AKR1C2 (aldo-keto reductase family 1 member C2)
- ALDH3A2 (aldehyde dehydrogenase 3 family member A2)
- APMAP (adipocyte plasma membrane associated protein)
- APOLD1 (apolipoprotein L domain containing 1)
- AQP3 (aquaporin 3 (Gill blood group))
- ATP1A1 (ATPase Na+/K+ transporting subunit alpha 1)
- ATRAID (all-trans retinoic acid induced differentiation factor)
- BCHE (butyrylcholinesterase)
- CAPG (capping actin protein, gelsolin like)
- CD44 (CD44 molecule (IN blood group))
- CDC25B (cell division cycle 25B)
- CDK19 (cyclin dependent kinase 19)
- CHI3L1 (chitinase 3 like 1)
- CLU (clusterin)
- CNIH3 (cornichon family AMPA receptor auxiliary protein 3)
- COL6A1 (collagen type VI alpha 1 chain)
- COX7C (cytochrome c oxidase subunit 7C)
- CST1 (cystatin SN)
- CST3 (cystatin C)
- CST4 (cystatin S)
- CST7 (cystatin F)
- CTSH (cathepsin H)
- DALRD3 (DALR anticodon binding domain containing 3)
- DUSP4 (dual specificity phosphatase 4)
- EIF4B (eukaryotic translation initiation factor 4B)
- ETV1 (ETS variant transcription factor 1)
- FCER1A (Fc epsilon receptor Ia)
- FGF13 (fibroblast growth factor 13)
- FLOT1 (flotillin 1)
- GAA (alpha glucosidase)
- GAS1 (growth arrest specific 1)
- GPX3 (glutathione peroxidase 3)
- HADHA (hydroxyacyl-CoA dehydrogenase trifunctional multienzyme complex subunit alpha)
- HMG20B (high mobility group 20B)
- HOPX (HOP homeobox)
- HP (haptoglobin)
- IRS1 (insulin receptor substrate 1)
- KYNU (kynureninase)
- MDFIC (MyoD family inhibitor domain containing)
- NISCH (nischarin)
- NNT (nicotinamide nucleotide transhydrogenase)
- NPC2 (NPC intracellular cholesterol transporter 2)
- OBSL1 (obscurin like cytoskeletal adaptor 1)
- P4HTM (prolyl 4-hydroxylase, transmembrane)
- PAN2 (poly(A) specific ribonuclease subunit PAN2)
- PBX1 (PBX homeobox 1)
- PRR7 (proline rich 7, synaptic)
- RAB31 (RAB31, member RAS oncogene family)
- RABAC1 (Rab acceptor 1)
- RAC2 (Rac family small GTPase 2)
- RASSF4 (Ras association domain family member 4)
- RNASE6 (ribonuclease A family member 6)
- RPL31 (ribosomal protein L31)
- RPS4Y1 (ribosomal protein S4 Y-linked 1)
- S100A7 (S100 calcium binding protein A7)
- S100A8 (S100 calcium binding protein A8)
- S100A9 (S100 calcium binding protein A9)
- SCD5 (stearoyl-CoA desaturase 5)
- SELL (selectin L)
- SEMA4C (semaphorin 4C)
- SLC16A6 (solute carrier family 16 member 6)
- SLC2A10 (solute carrier family 2 member 10)
- SNHG32 (small nucleolar RNA host gene 32)
- SPRR1A (small proline rich protein 1A)
- STC1 (stanniocalcin 1)
- TBC1D8 (TBC1 domain family member 8)
- TM4SF1 (transmembrane 4 L six family member 1)
- TMED3 (transmembrane p24 trafficking protein 3)
- TNC (tenascin C)
- TPCN1 (two pore segment channel 1)
- TPSAB1 (tryptase alpha/beta 1)
- TPSB2 (tryptase beta 2)
- TRAPPC6A (trafficking protein particle complex subunit 6A)

Down-regulated or lower (71):
- SERPINA1 (serpin family A member 1)
- TRIM29 (tripartite motif containing 29)
- DTL (denticleless E3 ubiquitin protein ligase adapter)
- SCN3A (sodium voltage-gated channel alpha subunit 3)
- MTUS1 (microtubule associated scaffold protein 1)
- CHORDC1 (cysteine and histidine rich domain containing 1)
- THBS2 (thrombospondin 2)
- FABP5 (fatty acid binding protein 5)
- BIRC3 (baculoviral IAP repeat containing 3)
- SLPI (secretory leukocyte peptidase inhibitor)
- STAT1 (signal transducer and activator of transcription 1)
- RGS4 (regulator of G protein signaling 4)
- ARMCX3 (armadillo repeat containing X-linked 3)
- GTPBP8 (GTP binding protein 8)
- GADD45B (growth arrest and DNA damage inducible beta)
- CALD1 (caldesmon 1)
- EDN1 (endothelin 1)
- THBS1 (thrombospondin 1)
- SERPINE1 (serpin family E member 1)
- IGL (immunoglobulin lambda locus)
- TRIM22 (tripartite motif containing 22)
- PTS (6-pyruvoyltetrahydropterin synthase)
- TPM1 (tropomyosin 1)
- IGF1R (insulin like growth factor 1 receptor)
- NAT1 (N-acetyltransferase 1)
- INHBA (inhibin subunit beta A)
- PCCB (propionyl-CoA carboxylase subunit beta)
- C1QB (complement C1q B chain)
- MCM5 (minichromosome maintenance complex component 5)
- CCNE2 (cyclin E2)
- CYB5R2 (cytochrome b5 reductase 2)
- FEZ1 (fasciculation and elongation protein zeta 1)
- CTPS1 (CTP synthase 1)
- MUC1 (mucin 1, cell surface associated)
- MET (MET proto-oncogene, receptor tyrosine kinase)
- PTHLH (parathyroid hormone like hormone)
- CCN2 (cellular communication network factor 2)
- DCN (decorin)
- IGHM (immunoglobulin heavy constant mu)
- GINS2 (GINS complex subunit 2)
- BIRC2 (baculoviral IAP repeat containing 2)
- NUP98 (nucleoporin 98 and 96 precursor)
- POLE2 (DNA polymerase epsilon 2, accessory subunit)
- EIF5A (eukaryotic translation initiation factor 5A)
- TXNDC9 (thioredoxin domain containing 9)
- DDA1 (DET1 and DDB1 associated 1)
- HSPA8 (heat shock protein family A (Hsp70) member 8)
- CAPN1 (calpain 1)
- EFHD1 (EF-hand domain family member D1)
- ATP1B1 (ATPase Na+/K+ transporting subunit beta 1)
- MMP7 (matrix metallopeptidase 7)
- CADM1 (cell adhesion molecule 1)
- MTERF3 (mitochondrial transcription termination factor 3)
- PDLIM5 (PDZ and LIM domain 5)
- SRSF6 (serine and arginine rich splicing factor 6)
- AKAP12 (A-kinase anchoring protein 12)
- MFAP5 (microfibril associated protein 5)
- PCNA (proliferating cell nuclear antigen)
- KRT14 (keratin 14)
- NEDD9 (neural precursor cell expressed, developmentally down-regulated 9)
- HSP90AA1 (heat shock protein 90 alpha family class A member 1)
- CAV2 (caveolin 2)
- AMIGO2 (adhesion molecule with Ig like domain 2)
- CD24 (CD24 molecule)
- ATF5 (activating transcription factor 5)
- GCH1 (GTP cyclohydrolase 1)
- CDC20 (cell division cycle 20)
- BGN (biglycan)
- KRT17 (keratin 17)
- ZDHHC6 (zDHHC palmitoyltransferase 6)
- SERPINB9 (serpin family B member 9)

Gene list: LJP005 HS578T 24H-CYT387-10
